Organism: Homo sapiens
Source: Harmonizome dataset LINCS L1000 CMAP Signatures of Differentially Expressed Genes for Small Molecules
Set type: small molecule perturbation
Association: gene-small molecule associations by differential expression of gene following small molecule perturbation
Measurement: gene expression by L1000 assay

Increased expression (226):
RNF128, MAPRE2, CHCHD7, GNS, CAV2, RGS2, CPA3, CACNA2D2, H2AC6, CALCOCO2, IDI1, PCSK1N, RAD9A, SPTSSA, FAM117A, SLC6A8, SULT1C2, RPS6KA2, MPP1, MAN1A1, TKTL1, SKAP2, FGF9, ATP6V1D, WDTC1,
WT1, COL1A1, GATA6, TUFT1, ST18, ALDOC, CYP17A1, DNAJC6, LGMN, PLIN2, SQLE, ASMTL, SAT1, FOLR1, DLX2, VWA5A, HOXD1, TCEAL2, HMOX1, ITM2C, 1060P11.3, HMGCR, ATP1B1, MAGEB2, EPHX1,
CTSV, MAP1LC3B, MAGEA6, OLFM4, RIOK3, TTC3, ATF3, YPEL5, TUBB2B, ADA, RAE1, DNAJB2, PEG10, TNFSF10, PNMA8A, NPL, SC5D, DHRS2, GEM, PCK1, FTH1, LIMCH1, CKB, PTGDS, GRN,
IL32, SCD, CETN2, PBXIP1, SERPINI1, SPINK2, FDPS, BNIP3L, TAX1BP1, NPTX2, MAOB, SLC25A4, AKR1B1, HPCAL1, SGK1, CADM1, TPP1, RRAGD, ETV5, CPB1, WIPI1, SRGN, IGFBP3, SLC31A2, CCN2,
STXBP1, RGL1, H2BC4, ARMCX2, GSTP1, SCPEP1, PRAF2, DNAJB9, GLRX, TSPAN7, GRK5, KCNK3, TCTA, PSAP, H1-2, RAB29, H2BC5, HSPA6, ID2, DHCR7, FN1, MAGEA12, HSD17B11, TNFSF9, GABARAPL2,
CHMP1B, STAT1, FAM107A, H2BC21, FGFR4, MT1X, LMO3, EPAS1, ZDHHC11, H3C10, DUSP1, NFASC, NPC2, RRAGC, CYB5R1, ACAA1, ZBTB18, CREB3L2, LPXN, NDRG1, NEU1, HERC5, VIM, FOS, GSTA4,
NAT8, FBXO2, NDNF, NCAM1, RNF114, DSE, PIP5K1B, DNAJB1, TSPAN3, ZSWIM8, SQSTM1, MARCHF2, CHGB, H4C8, PIH1D1, MAGEA3, IL13RA2, OAT, CLIC5, RMC1, CDKN1A, ATP6V1E1, IFT57, PLA2G15, FUCA1,
LSS, FDFT1, LDHB, ACLY, CSRP2, STX1A, SCG5, FOXO4, MSMO1, PDE6D, TSPYL2, MCOLN1, SLC2A5, TRIM2, NOSIP, CCND3, OSTM1, ZNF331, MIR22HG, GM2A, ATG2A, TM7SF2, STC1, TMEM50B, H2AC11,
POR, ACP5, IFI27, GLS, IFI30, KLHL24, NPC1, EZR, INSR, MAN2B1, MS4A4A, CHI3L2, PLD3, SGCE, TIGAR, HLA-B, CDKN1C, TMEM158, AAMDC, DAB2, HMGCS1, INSIG1, SERPINE2, ARHGEF18, LPIN1,
LAMP3

Decreased expression (197):
ALDH3A1, WEE1, CD34, AGR2, TMEM109, DCTD, ANXA1, DEK, ADH1C, SORBS3, JADE2, TRIM22, BARD1, MUC5AC, LMNB1, NSMAF, IL1RN, AHNAK, CKAP4, TRIP6, F12, TFF1, TSKU, IRAK1, HMGB2,
SPDEF, NPDC1, PDGFA, MZT2A, PRSS23, HMGB1, GFRA1, PRC1, UGDH, SLC7A1, KRT18, ECPAS, TACSTD2, MUC16, NRIP1, GTSE1, CCNA2, TPM1, EMP2, MINDY1, CA12, PCBD1, SRM, RPL38, SYPL1,
XBP1, MCCC2, SREK1, MBNL1, TACC3, FOXM1, ADGRG1, PRKCH, DLGAP5, BCLAF1, DUT, GNAQ, MYC, SIAH2, PATZ1, MGMT, MZT2B, FXYD3, SERPINA3, ANK3, SLC39A6, BDH1, USP3, NPY1R, RCN1,
TLE1, SEPTIN9, ZHX2, RAB25, MUC5B, GALNT7, TFF3, HDDC2, YWHAE, MRPL15, THBS1, ELF1, ADI1, DEPDC1, TPBG, MRPS30, SMC4, ESR1, TBC1D9, TPX2, KRT19, ERBB2, MTHFD1, MRPL58, CDK1,
MAFF, MYOF, KRT13, IPO5, KPNB1, TUBB, LY6E, FOXA1, MSMB, TLCD3A, RCC1, SNRPE, ARF6, MGST2, MPPED2, KRT15, TYMS, SLC27A2, STAT6, ZWINT, AMMECR1, POLE2, PLK1, STAG2, OGFOD3,
P4HTM, IGFBP7, SLC19A1, PSCA, DENND2D, ITGAE, EIF5A, PRR7, NIBAN1, HDGF, CANT1, PBX1, IGF1R, ESRP2, MARCKS, ESRP1, GINS2, CTPS2, HNRNPH1, MTA1, TMPO, FHL2, CCND1, BAG3, CDK2AP1,
HOXC6, IGFBP4, SRSF7, AUTS2, MRPL23, MRPL12, KEAP1, UCK2, ADIRF, PCLAF, SUV39H1, INPP4B, EPCAM, BIRC5, GATA3, NBN, CDC20, RIPK2, RAN, IGFBP2, NME4, ARHGDIA, MLPH, CDKN1B, IFRD2,
UBE2C, ITGB5, TP53, AZGP1, ANP32B, NFKB1, USP7, MCM5, TPD52L1, MYB, RGS5, DKK1, ELOVL6, DDX21, NETO2, LXN, B3GNT1, DCPH1, SFPQ, KIF20A, ERBB3, SCUBE2

Gene list: BRD-K13810148_-666_MCF7_24.0_h_10.0_um
